Silenced gene: ZNF556
Species: Homo sapiens
Database: CM4AI KOLF21J CRISPRi Gene Perturbation Atlas, Harmonizome

Up-regulated genes (225):
ABCC11, ACMSD, ACSS1, ACY3, ADRB1, AKR1C2, ALDH3B2, AMER2, ANKEF1, ANKRD62, ANXA10, AOC3, APOBEC3A, APOBEC3G, ARHGAP36, ARHGEF15, ARID3A, ARSF, ARX, ATOH8, B4GALNT1, BANF2, BORCS5, BTBD16, C11orf97,
C1orf141, C8G, CARD18, CD2, CDKN2B, CES4A, CFC1, CFP, CHRNG, CHST5, CLEC18A, CLEC1A, CLIP4, CLN5, CNGA1, COX7A1, CP, CPA3, CSMD1, CSMD3, CSNK2A2IP, CTSF, CYP19A1, CYSRT1, DCAF8L2,
DPP6, EDAR, ERMN, EXO1, EZHIP, FAM177B, FAM219A, FAM90A26, FCN1, FITM1, FLACC1, FOXD4L5, FPR1, GALP, GBP1, GFI1, GJD2, GMCL2, GNAT3, GNLY, GOLGA8N, GOLGA8Q, GOSR2, GPR142, H2AC1,
HGD, HPX, HSD17B12, HSF4, HSF5, IL21R, IL36G, IRF4, IRX1, ITGA8, JRKL, KANSL2, KCNT1, KHDC3L, KIF13A, KLB, KLF4, KLHL26, KLK15, KLRK1, KRABD5, LCN12, LCOR, LEF1, LGI1,
LHX5, LIX1, LMOD2, LMX1A, LPA, LRGUK, LRRC26, LRRC72, LTA, LUZP4, LY86, LYL1, LYVE1, MAB21L1, MAB21L3, MAGEB1, MAS1, MCHR1, MEI1, MEIG1, MESP2, METTL21C, MMP10, MMP13, MOGAT3,
MT3, MUC5B, MUSK, MYO18B, MYO1A, NAXE, NBPF3, NEURL3, NFIB, NFILZ, NLRP8, NOTCH2NLB, NPC1L1, NPM2, NR4A3, NR5A1, NUTM2A, NUTM2F, NXPE2, OR6B1, P2RX7, PABPC1L2B, PAPOLB, PARN, PAX8,
PCDHB1, PCDHB10, PES1, PIGF, PISD, PLAC8L1, PLCZ1, PLEKHG7, POTEF, POTEI, PPP1R2C, PRAMEF10, PRG4, PRH2, PRKD3, PSMB7, QKI, RCCD1, REELD1, RFX7, S100A5, SCG3, SCGB3A1, SEPTIN11, SEPTIN12,
SERPINA11, SIGLEC5, SIRPB2, SLC10A5, SLC22A10, SLC28A2, SLC34A1, SLC35D3, SLC52A1, SLC9A4, SMIM3, SNTN, SPDYE11, SPINK13, SRPK3, STAG3, SYNM, TAF6L, TAF7L, TAS2R43, TBX1, TCF21, TESPA1, TEX101, TLR7,
TM4SF1, TMEM132E, TMEM14B, TNFRSF14, TOPAZ1, TRADD, TRMT1, TRPM2, TTC24, TTLL8, TYROBP, UBE2E2, UFSP1, VASH1, WFDC13, WFIKKN2, WNT9B, XPO6, YJU2B, ZC3HAV1L, ZNF214, ZNF366, ZNF726, ZNF843, ZNF99
